# Mms Induced Effect Sorafenib GSE57161 3

Organism: Homo sapiens
Source: Enrichr library RNAseq Automatic GEO Signatures Human
Set type: genes differentially expressed between conditions of a GEO RNA-seq study

Up-regulated or higher (250):
ME1, RBM34, ASB6, PVR, CCDC137, TMEM209, DHDDS, EXO1, SEL1L3, ZBTB6, GATA2, HSPA6, RNF113A, SLC3A2, RP9, TWNK, BRF2, SHMT2, ZBTB21, SMG5, EMG1, RLIG1, CCDC142, HINFP, ORC1,
FSTL3, ADPRS, EPHX1, PSMC3IP, MICALL1, PIP4K2C, SCNM1, PDCD11, ZNF473, NOCT, BLOC1S3, NSUN5, CDC6, DNASE2, SUPV3L1, TSPYL2, POLE3, CDC42EP1, FBXL12, ZNF441, SMG8, BYSL, METTL2A, BCAS2, KLHDC4,
TRMT1, ZNG1E, NTMT1, TOP3A, TRAF4, GTPBP10, STK38L, ZNF844, RHBDL1, RIOK3, RRP7A, ZNF707, PDRG1, WASHC2A, NOB1, UAP1L1, SMC6, HROB, PPID, GINS3, LRRC8E, MAP3K14, ALAS1, DDX19B, C19orf48P,
RUSC1, GMEB2, RAE1, TRMT44, CDT1, KRABD4, NUPR1, MYSM1, NFKBIB, DNAJA3, ADAMTSL5, ZNF326, TUBB3, REXO4, FAM53C, RPP14, PIGH, KLHL21, POLR3C, AC125232.1, SLC25A25, TIMM22, UPF3B, MYCT1, MCOLN3,
POMZP3, SARS1, XRCC3, CD2BP2, MTG2, ZNF114, RHBDD3, ZNF232, DBR1, TALDO1, MTO1, PKMYT1, SLC7A6OS, ERVK3-1, GGCT, ZNF384, ZNHIT3, DNAJB4, RMND1, TUFT1, RNF25, POLG, SERINC5, RNF216P1, ZFAND2A,
ADM, ARMC6, NOP2, RP9P, NEK9, SAP30BP, ZNF530, TYW5, CCNB1IP1, IFRD1, BRAP, ZNF562, NT5C3A, SFN, ZNF165, ARL16, RMP64, SMG9, SKA1, ZBED8L, ZNF699, ALKBH1, ZC3H8, SBDSP1, NXF1,
ACP1, SACK1H, INKA2, RBM18, U2AF1, ZNF600, ABRAXAS2, CDCA5, NGDN, DPF2, CSRP2, ATP5MF-PTCD1, MRM2, PMPCA, DNAJC2, RPA2, ID3, TMEM79, ZNF296, PRKRIP1, GOSR2, UCK1, ZNF346, FTH1, PTGR1,
AIRIM, SF3A2, ZNF433, RPL23AP82, TACO1, TOX4, MED10, IGHMBP2, RBM48, MRPL30, METTL14, ALKBH2, RBCK1, IKBKG, NRSN2, METTL2B, EIF4EBP1, NFXL1, ZNF823, SERHL2, ZNF121, FAM53B, PANX2, IRF5, ZNF500,
RAD1, ZNF442, NQO1, FTL, ARHGEF5, ZNF142, TOE1, HTATIP2, NIFK, KANSL3, DUSP1, SNAPC4, CLDN15, ATAD3B, PMS2CL, LSR, LIN37, TSTD2, ZNF408, GFER, RRM2, TTF1, ZPR1, COA8, NKAPD1,
PCYT1A, RBM22, ZNF3, RPP40, CHMP4C, TUBB2A, DNAJC9, PITHD1, SLC26A11, CACNB1, ZNF317, SERPINH1, NAT9, RELA, C8orf33, TXLNA, RAD50, DUSP3, MRM3, GNL2, MBD4, HAUS2, CWF19L1, TXNL4B, ZNF561

Down-regulated or lower (250):
ABHD17C, ACOX2, ADAM10, ADAM8, ADAMTS15, ADAMTSL1, ADARB1, ADGRA3, ADGRF1, ADGRF5, ADGRF5P1, ADGRG1, AFF3, AHR, ANTXR2, AOX1, APBB2, APLN, ARHGAP18, ARHGAP26, ARHGAP5, ARL4C, ASPH, ASPM, ATP1A1,
ATXN1, AURKA, B3GALT5, B3GNT5, BCAR3, BCL2A1, BMF, BTBD9, C10orf55, CA12, CABLES1, CAV1, CCDC69, CCNB1, CCNJL, CD22, CDC42EP3, CDH11, CFP, CHD7, CHST11, CHST15, CIITA, COL13A1, COL7A1,
CREB3L1, CRYBG1, CSF1, CSF3, CSGALNACT1, CX3CL1, DCBLD2, DENND1A, DEPDC1B, DLG1, DLGAP5, DNMBP, DOCK1, DOCK4, DOCK5, DPF3, DPYD, DPYSL2, DUSP4, DUSP6, EFHD2, EFNB2, EHD3, ELFN2, ELOVL6,
EMP1, ENPP1, ENTPD3, EPB41L4B, ETV6, EVI2A, EXOC4, EXT1, F2R, F2RL1, FBXL17, FBXO32, FHOD3, FMNL2, FNDC3B, FOXQ1, GALNT10, GALNT7, GFPT2, GJB2, GLG1, GNA12, GPR68, GPSM2, GRK5,
HBEGF, HEG1, HIVEP3, HMGA2, HMGB3, HPCAL1, HS3ST1, IGF2BP3, IGFBP1, IKBKE, IL1B, IL31RA, INSIG1, IQSEC2, ISM1, ITGA1, ITGA10, ITGA2, ITGA6, ITGB6, JAG1, KIF20A, KLF12, KLF17, KLHL4,
LAMB1, LAMC2, LDHAP4, LDLR, LRIG1, LTBP1, MAGI1, MAML3, MAMLD1, MAP3K5, MAP4K4, MCTP1, MLPH, MMD, MMP14, MPP4, MYH15, MYH16, MYO10, NAV1, NCEH1, NDP, NEK6, NFE2L3, NHS,
NOX5, NPAS2, NRP1, OSBPL10, OTUB2, PAK6, PARP4, PDE10A, PDE2A, PDE7B, PDZD2, PECAM1, PIF1, PLAT, PLAU, PLK1, PLXNA1, POU2F2, PRDM8, PRKCE, PSRC1, PTPN12, PTPN14, PTPRE, PTPRG,
PTPRJ, PXDN, RAB27B, RAC2, RASA1, RASA3, RASSF3, RGL1, RIGI, RNF145, RUNX2, S100A16, SASH1, SCN5A, SEMA4B, SEMA7A, SERPIND1, SFRP1, SFXN3, SH3KBP1, SH3PXD2A, SH3RF3, SH3TC2, SHC3, SHH,
SHROOM2, SIPA1L1, SLC20A1, SLC25A37, SLC2A1, SLC9A7, SLCO4A1, SNX29, SOCS1, SORBS2, SPDEF, SPNS2, SPRED1, SPRY2, SPRY4, SPTLC3, STC1, SYNJ2, TACC2, TBC1D8, TENT5C, TFAP2C, TFPI, TGFBR1, TGFBR2,
TGM2, THSD4, TIMP3, TM4SF1, TMCC3, TMEM158, TMEM164, TMEM87B, TMTC4, TNC, TNFRSF21, TNFSF15, TNIP1, TNS3, TRIB2, TSC22D1, TSPAN1, UACA, UGCG, VEGFC, VIPR1, WNT7B, WWTR1, ZMIZ1, ZNF362

Study: GSE57161
